# CRCGN015_HEPG2_48H:P18

Organism: Homo sapiens
Source: Harmonizome dataset Carcinogenome Chemical Perturbation Carcinogenicity Signatures
Set type: small molecule perturbation
Association: gene-small molecule perturbation associations by differential expression of gene following small molecule perturbation
Measurement: gene expression by L1000 assay

amsonic acid 11.17 um perturbation at 48 h in HEPG2 (Carcinogenome)

Increased expression (6):
SSBP2, P4HA2, GSTM2, IFT81, EAPP, POLG2

Decreased expression (18):
PUF60, STUB1, BIRC2, PSMD10, TARBP1, RBM34, CXADR, TM9SF3, GGPS1, ZC3H3, MT1X, SHARPIN, GRINA, DDX10, GPAA1, CAPN5, ZNF16, TOMM20
